Organism: Rattus norvegicus
Source: Enrichr library DrugMatrix
Set type: genes differentially expressed in rat or human cells and tissues after a compound
Resource: https://ntp.niehs.nih.gov/drugmatrix/

Up-regulated or higher (304):
Abcd3 Acaa1b Acaa2 Acadl Acadm Acads Acadvl Acat1 Acox1 Acsl4 Acss2 Acy1 Adh1c Adh4 Adtrp Afg3l2 Aig1 Akr1a1 Akr7a3 Alad Alas1 Aldh3a2 Anapc5 Anpep Ap2m1
Apoe Apoo ARD1 Arpin Atad3a Atp5f1a Atp5mc3 Atp5pb Atp5po Baz1b Bcap31 Bkgd Bola3 Bri3 Btf3 C13h1orf115 C1qbp C5h1orf210 C5h1orf50 Cbs Ccdc47 Cdh17 Cert1 Ces1c CES5
Chchd3 Chpt1 Cidea Cisd3 Clic2 Clu Cmbl Coa5 Commd8 Cops4 Cox5a Cpt1a Cpt2 Cr1l Creg1 Crot Cstb Cul3 Cuta Cyp2c6 Cyp2f4 Cyp3a18 Cyp3a23-3a1 Dcxr Ddx1
Decr1 Uox Dph3 Dsp Dusp11 Ebp Eef1b2 Ehhadh Eif2s1 Eif3h Eif4a1 Eif5 Eif5b-ps1 Emc10 Enpp2 Epb41l5 Ephx1 Etf1 Exosc4 Fabp1 Fads2 Fam98a Fasn Fbxo21 Fbxw5
Fcgrt Foxa2 Ftcd G0s2 Gadd45gip1 Gamt Gars1 Gclm Gdi2 Gemin6 Golga7 Grhpr Grpel1 Gsta2 Gstm1 Gstp1 Gstt3 Gys2 Haao Hadh Havcr1 Hdip1 Hikeshi Hmgcr Hmgn1
Hnrnpm Hsd17b2 Hspa8 Hspe1 Iars1 Icam1 Immt Irak1 Itih3 Itpa Jade1 Jtb Klc4 Lamtor2 Ldha Ldhal1 Lias LOC364802 LOC685548 Lrpprc Luc7l2 Mbd3 Mbl1 Mcrip2 Mgmt
Mocs1 Mpnd Mpp1 Mrnip Mrpl10 Mrpl11 Mrpl16 Mrpl17 Mrps12 Mrps25 Mrps30 Mrps35 Mtarc1 Mtarc2 Mvd Mvk Naxe Ncln Ndufa10l1 Ndufa5 Ndufb10 Ndufb7 Ndufb8 Ndufv2 Nedd8
Nifk Nipsnap1 Nit1 Nlgn2 Nme2 Nqo1 Nr0b2 Ola1 Osbpl9 Osgin1 Pacc1 Pcbp1 Pgam1 Pgrmc1 Plpbp Plpp2 Pmvk Pnpla2 Pnpt1 Pold4 Polr2f Pon1 Ppcs Ppif Psma2
Psma4 Psma6 Psmb3 Psmb7 Psmc1 Psmc2 Psmc4 Psmd11 Psmd13 Psmd4 Psmd5 Psmd6 Ptgr1 Pttg1ip Pum3 Rab11a Rab17 Rab5if Rack1 Ran Rbis Rbm25l1 Rbm8a Rdh11 Rdh16
Retsat Rexo2 RGD1563521 RGD1564906 RGD1565157 Rnf10 Rnf130 Rnls Rpl23 Rpl32 Rpl6 Rps10 Rps15 Rps19 Rps20 Rps3a Rps6 Rps8 Rsl1d1 Samm50 Sc5d Shfl Slc39a4 Snrpel1 Snw1
Snx3 Sod1 Sorbs1 Spcs3 Sptbn1 Sptlc1 Ssna1 Stradb Sult1b1 Sult1e1 Tacr1 Tarbp2 Tbca Tcea3 Tfam Tfrc Tgoln2 Timm13 Tmed9 Tmem14c Tmem150a Tmem176a Tmem254 Tmem50a Tmem97
Tprg1l Tpt1 Ttc1 Tubb4b Uba2 Ugdh UGT1A6 Ugt2b15 Ung Upb1 Uqcrc2 Uqcrh Urah Urod Use1 Usp5 Uxt Vdac2 Vmp1 Vnn1 Vps25 Vps29 Wbp2 Wdr11 Wdr12
Wfdc2 Yipf1 Zc3h15-ps3 Zfp36l2

Down-regulated or lower (296):
Pecr, Dlc1, Slc10a1, SULT1C1, Zfp36l1, C9, Dpyd, Rarres2, Rps17, Fetub, Sert1, Lgals8, Comt, Canx, Cxcl12, Banf1, LOC120101643, LOC100910973, Cd302, Pawr, RGD1309362, Polg2, Mpdu1, Apcs, Phlda3,
Pfdn5, Aadat, C1qc, Stmn1, Ctss, Cdo1, As3mt, Gc, Hal, Acly, Sdf2l1, Selenof, Sec22b, Amfr, Hsd17b6, Serp1, Prelid1, Dmgdh, Inhbe, Fth1, Hspa5, Pdia3, Sparc, Adi1, Sdhd,
Slco2b1, Scp2, Nudt4, Smpd1, Cyp2e1, Serpina11, LOC302085, Gnpnat1, Crem, Nipsnap3a, Slc38a2, Pts, Bmal1, Aspg, Egfr, Ccl6, Pon2, Arhgef19, Rpl12, Azgp1, Serpina3n, Mrpl15, Ctsc, Igfbp3, Serpina3m,
Tars1, Pkdcc, Msmo1, Nrbp2, Cth, Puf60, Sar1b, Rab29, Sdhb, Gbe1, Sult1a1, Cyb5a, Cd14, Cyp51, Trap1, Pgk1, Papss2, Gck, Isca2, Clpx, G6pc1, Cd36, Sigmar1, Apoa2, Mat2b,
Fcna, Gucy1b2, Tat, Tmem256, Popdc2, Rida, Nit2, Ppa1, Nme3, Depp1, Eif4g2, Dgat2, Nfe2l2, Ephx2, Mdh2, Mgat4b, Gckr, Slc22a18, Wbp1l, Itih4, Napa, Stap2, Asic3, Cyp4f6, Cmpk1,
Tyrobp, Prdx4, Plaat3, F5, Sec11a, Tst, Fabp7, Sult2a1, Ube2b, Dnajc3, Smim14, Abcb11, Ahcy, Mpc1, C1qa, Pnrc1, Clec4f, Srsf5, Serpind1, Plg, Alb, Nudt7, Cdc50a, Lipc, Ppp1r3c,
Pah, Hp, C1s, Hmga2, Rps11, Ivd, Aadac, Notch2, Nt5e, Avpr1a, Baat, RT1-Da, Asgr2, Vtn, Cxxc5, Klkb1, Nnt, Npc2, Fbp1, Rpl10, Sephs2, Cisd1, Echdc2, Apoa5, Dapk1,
Pck1, Cyp2c11, Hhex, Sec11c, Zfand6, Dnase1l3, Txndc12, Npm1, Atp5f1c, Cela1, Cd74, Pdia4, Agxt2, Map4k3, Tsku, F10, Atp6v0b, C4bpb, Pabir1, Sub1, Macrod1, Erp29, Srd5a1, Smad5, Map2k5,
Cyp2c22, Rcl1, Stac3, Manf, Abcc6, Cept1, C3, Alcam, Asgr1, Mrpl43, Echs1, Amacr, Serpina3c, Cpn1, Znrf1, RGD1561181, Oaf, Abi1, Creld2, Kynu, Slc22a1, Abca8a, Gnmt, Spp2, Emc3,
Ca3, Dio1, Carhsp1, Dpys, Hao2, Mrfap1, Agt, Pklr, Slco1a1, Mat1a, Ddc, C9h2orf69, Snrnp25, Gne, Prph, C4bpa, Cfi, Fgb, Hrg, Nrep, Fmo5, Dhtkd1, Acta2, Tmed7, Slpi,
Nupr1, Slc25a30, P4hb, C1qb, Cyp2a2, Eif2s2, Slc25a25, Clp1, Ang, Mgst1, Atp5mc1, Csad, Serpina10, Cyp7a1, Csrp1, Tmbim6, Hnrnpk, Slc27a2, Ugp2, Vkorc1, Akr1c14, Mrps5, Hmgcs1, Ghdc, Txn1,
Rnase4, Nr1h4, Rbp1, Insig2, Pdia5, Cp, Lamp2, Tsc22d1, Vps51, Apoc1, Tuba1b, Slc19a2, Rpl29, Cpb2, Gsta3, Lcat, Irf2bpl, Plpp3, Prodh2, Pbld1, HSD3B

Set: Gemfibrozil-700 mg/kg in Corn Oil-Rat-Liver-1d
